Gene list: AB-63-UJ99_1uM
Species: Homo sapiens
Database: Harmonizome dataset NIBR DRUG-seq U2OS MoA Box Gene Expression Profiles
Description: Dose=1uM, Jak1 tyrosine kinase inhibitor;Jak3 tyrosine kinase inhibitor (Novartis)
Set type: drug perturbation
Association: gene-drug perturbation associations by differential expression of gene following drug perturbation
Measurement: gene expression by RNA-seq

Decreased expression (1):
NNMT
